BRD-A02180903_BETAMETHASONE_VCAP_6.0_h_10.0_um
Homo sapiens, Harmonizome dataset LINCS L1000 CMAP Signatures of Differentially Expressed Genes for Small Molecules

Set type: small molecule perturbation
Association: gene-small molecule associations by differential expression of gene following small molecule perturbation
Measurement: gene expression by L1000 assay

Increased expression (22):
- ANXA6 (annexin A6)
- CA2 (carbonic anhydrase 2)
- CD47 (CD47 molecule)
- CDC42 (cell division cycle 42)
- CLGN (calmegin)
- DDIT4 (DNA damage inducible transcript 4)
- ELAPOR1 (endosome-lysosome associated apoptosis and autophagy regulator 1)
- GABRP (gamma-aminobutyric acid type A receptor subunit pi)
- GLRX (glutaredoxin)
- HSPA2 (heat shock protein family A (Hsp70) member 2)
- KLK11 (kallikrein related peptidase 11)
- LAMA3 (laminin subunit alpha 3)
- LTF (lactotransferrin)
- MACF1 (microtubule actin crosslinking factor 1)
- MAPK6 (mitogen-activated protein kinase 6)
- MYBPC1 (myosin binding protein C1)
- NFKBIA (NFKB inhibitor alpha)
- PALLD (palladin, cytoskeletal associated protein)
- PGC (progastricsin)
- SFN (stratifin)
- SLC5A6 (solute carrier family 5 member 6)
- TIPARP (TCDD inducible poly(ADP-ribose) polymerase)

Decreased expression (15):
CCDC85B, CD9, CDC42EP3, CEACAM5, CTSC, EMX2, F13A1, FRY, IGFBP3, LEF1, MYC, OSBPL10, PLS3, PON2, RAI14
